Organism: Homo sapiens
Source: Harmonizome dataset LINCS L1000 CMAP Signatures of Differentially Expressed Genes for Small Molecules
Set type: small molecule perturbation
Association: gene-small molecule associations by differential expression of gene following small molecule perturbation
Measurement: gene expression by L1000 assay

Increased expression (149):
- ARHGEF2 (Rho/Rac guanine nucleotide exchange factor 2)
- OPTN (optineurin)
- PSPH (phosphoserine phosphatase)
- ATF4 (activating transcription factor 4)
- RGS2 (regulator of G protein signaling 2)
- TNFAIP6 (TNF alpha induced protein 6)
- TES (testin LIM domain protein)
- CCL2 (C-C motif chemokine ligand 2)
- TRPS1 (transcriptional repressor GATA binding 1)
- DNAJC12 (DnaJ heat shock protein family (Hsp40) member C12)
- WIPI1 (WD repeat domain, phosphoinositide interacting 1)
- NNMT (nicotinamide N-methyltransferase)
- STC2 (stanniocalcin 2)
- NBPF10 (NBPF member 10)
- IGFBP3 (insulin like growth factor binding protein 3)
- GTPBP2 (GTP binding protein 2)
- KRT23 (keratin 23)
- SARS1 (seryl-tRNA synthetase 1)
- PROM1 (prominin 1)
- CDH1 (cadherin 1)
- BGN (biglycan)
- MAFF (MAF bZIP transcription factor F)
- FTH1 (ferritin heavy chain 1)
- XBP1 (X-box binding protein 1)
- CARS1 (cysteinyl-tRNA synthetase 1)
- UGT2B15 (UDP glucuronosyltransferase family 2 member B15)
- NARS1 (asparaginyl-tRNA synthetase 1)
- MTSS1 (MTSS I-BAR domain containing 1)
- S100P (S100 calcium binding protein P)
- PCK1 (phosphoenolpyruvate carboxykinase 1)
- SERPINA3 (serpin family A member 3)
- SLC1A4 (solute carrier family 1 member 4)
- AMIGO2 (adhesion molecule with Ig like domain 2)
- IFRD1 (interferon related developmental regulator 1)
- THBS3 (thrombospondin 3)
- HERPUD1 (homocysteine inducible ER protein with ubiquitin like domain 1)
- NUPR1 (nuclear protein 1, transcriptional regulator)
- H1-0 (H1.0 linker histone)
- CLIC4 (CLIC family member 4)
- MARS1 (methionyl-tRNA synthetase 1)
- CTSS (cathepsin S)
- MLF1 (myeloid leukemia factor 1)
- ASNS (asparagine synthetase (glutamine-hydrolyzing))
- GRB10 (growth factor receptor bound protein 10)
- PPP1R15A (protein phosphatase 1 regulatory subunit 15A)
- GUSBP3 (GUSB pseudogene 3)
- CALCOCO2 (calcium binding and coiled-coil domain 2)
- CHAC1 (ChaC glutathione specific gamma-glutamylcyclotransferase 1)
- FOLR1 (folate receptor alpha)
- TXNIP (thioredoxin interacting protein)
- CEBPG (CCAAT enhancer binding protein gamma)
- CCPG1 (cell cycle progression 1)
- NTRK2 (neurotrophic receptor tyrosine kinase 2)
- MAN1A1 (mannosidase alpha class 1A member 1)
- HSPA13 (heat shock protein family A (Hsp70) member 13)
- CBS (cystathionine beta-synthase)
- KLF9 (KLF transcription factor 9)
- TMEM47 (transmembrane protein 47)
- PLA2G2A (phospholipase A2 group IIA)
- TPD52L1 (TPD52 like 1)
- KLF4 (KLF transcription factor 4)
- MYO1D (myosin ID)
- DESI2 (desumoylating isopeptidase 2)
- SNHG32 (small nucleolar RNA host gene 32)
- YARS1 (tyrosyl-tRNA synthetase 1)
- EIF5 (eukaryotic translation initiation factor 5)
- BTG1 (BTG anti-proliferation factor 1)
- TSC22D3 (TSC22 domain family member 3)
- HMGCS2 (3-hydroxy-3-methylglutaryl-CoA synthase 2)
- INHBE (inhibin subunit beta E)
- DAPK1 (death associated protein kinase 1)
- SLC4A4 (solute carrier family 4 member 4)
- TSC22D1 (TSC22 domain family member 1)
- DSP (desmoplakin)
- AREG (amphiregulin)
- RELB (RELB proto-oncogene, NF-kB subunit)
- DDIT3 (DNA damage inducible transcript 3)
- AHI1 (Abelson helper integration site 1)
- FOXO3 (forkhead box O3)
- SHMT2 (serine hydroxymethyltransferase 2)
- AHR (aryl hydrocarbon receptor)
- SLC1A5 (solute carrier family 1 member 5)
- NFIL3 (nuclear factor, interleukin 3 regulated)
- CEBPB (CCAAT enhancer binding protein beta)
- PCK2 (phosphoenolpyruvate carboxykinase 2, mitochondrial)
- CEMIP (cell migration inducing hyaluronidase 1)
- SESN1 (sestrin 1)
- MT1M (metallothionein 1M)
- EPS8 (EGFR pathway substrate 8, signaling adaptor)
- WSB1 (WD repeat and SOCS box containing 1)
- PSAT1 (phosphoserine aminotransferase 1)
- MTHFD2 (methylenetetrahydrofolate dehydrogenase (NADP+ dependent) 2, methenyltetrahydrofolate cyclohydrolase)
- SOX9 (SRY-box transcription factor 9)
- ABAT (4-aminobutyrate aminotransferase)
- FOSB (FosB proto-oncogene, AP-1 transcription factor subunit)
- PDE4DIP (phosphodiesterase 4D interacting protein)
- MAP7 (microtubule associated protein 7)
- 1060P11.3
- SAT1 (spermidine/spermine N1-acetyltransferase 1)
- PNRC1 (proline rich nuclear receptor coactivator 1)
- PDK4 (pyruvate dehydrogenase kinase 4)
- XPOT (exportin for tRNA)
- SOX4 (SRY-box transcription factor 4)
- PIP5K1B (phosphatidylinositol-4-phosphate 5-kinase type 1 beta)
- ENPP1 (ectonucleotide pyrophosphatase/phosphodiesterase 1)
- DDIT4 (DNA damage inducible transcript 4)
- TOX3 (TOX high mobility group box family member 3)
- SLC3A2 (solute carrier family 3 member 2)
- TLE1 (TLE family member 1, transcriptional corepressor)
- SLC39A14 (solute carrier family 39 member 14)
- KRAS (KRas proto-oncogene, GTPase)
- HMOX1 (heme oxygenase 1)
- TFF1 (trefoil factor 1)
- ALCAM (activated leukocyte cell adhesion molecule)
- RND3 (Rho family GTPase 3)
- EIF4EBP1 (eukaryotic translation initiation factor 4E binding protein 1)
- NPR3 (natriuretic peptide receptor 3)
- SLC7A11 (solute carrier family 7 member 11)
- MXI1 (MAX interactor 1, dimerization protein)
- RHOB (ras homolog family member B)
- SLC38A1 (solute carrier family 38 member 1)
- SLC7A5 (solute carrier family 7 member 5)
- RSL24D1 (ribosomal L24 domain containing 1)
- AARS1 (alanyl-tRNA synthetase 1)
- KLF6 (KLF transcription factor 6)
- PLPP3 (phospholipid phosphatase 3)
- JUN (Jun proto-oncogene, AP-1 transcription factor subunit)
- GARS1 (glycyl-tRNA synthetase 1)
- PDCD4 (programmed cell death 4)
- PSD3 (pleckstrin and Sec7 domain containing 3)
- CBLB (Cbl proto-oncogene B)
- SLC38A2 (solute carrier family 38 member 2)
- CD36 (CD36 molecule (CD36 blood group))
- LARP6 (La ribonucleoprotein 6, translational regulator)
- CTH (cystathionine gamma-lyase)
- TRIB3 (tribbles pseudokinase 3)
- VEGFA (vascular endothelial growth factor A)
- MYO6 (myosin VI)
- EPRS1 (glutamyl-prolyl-tRNA synthetase 1)
- SGK1 (serum/glucocorticoid regulated kinase 1)
- TARS1 (threonyl-tRNA synthetase 1)
- GCLC (glutamate-cysteine ligase catalytic subunit)
- YBX3 (Y-box binding protein 3)
- ATP2B1 (ATPase plasma membrane Ca2+ transporting 1)
- IARS1 (isoleucyl-tRNA synthetase 1)
- ATF3 (activating transcription factor 3)
- PHGDH (phosphoglycerate dehydrogenase)
- SEL1L (SEL1L adaptor subunit of SYVN1 ubiquitin ligase)
- WARS1 (tryptophanyl-tRNA synthetase 1)

Decreased expression (83):
- ADORA2B (adenosine A2b receptor)
- ADRB2 (adrenoceptor beta 2)
- AHNAK2 (AHNAK nucleoprotein 2)
- AKAP12 (A-kinase anchoring protein 12)
- ALDH1A3 (aldehyde dehydrogenase 1 family member A3)
- ATAD2 (ATPase family AAA domain containing 2)
- BLM (BLM RecQ like helicase)
- C3 (complement C3)
- CCNA2 (cyclin A2)
- CCNE2 (cyclin E2)
- CD9 (CD9 molecule)
- CDC25A (cell division cycle 25A)
- CDC6 (cell division cycle 6)
- CDC7 (cell division cycle 7)
- CEBPZ (CCAAT enhancer binding protein zeta)
- CENPA (centromere protein A)
- CILP (cartilage intermediate layer protein)
- CKB (creatine kinase B)
- DBF4 (DBF4-CDC7 kinase regulatory subunit)
- DCXR (dicarbonyl and L-xylulose reductase)
- DEFA4 (defensin alpha 4)
- DEGS1 (delta 4-desaturase, sphingolipid 1)
- DHCR24 (24-dehydrocholesterol reductase)
- DTL (denticleless E3 ubiquitin protein ligase adapter)
- EBP (EBP cholestenol delta-isomerase)
- EFEMP1 (EGF-like fibulin extracellular matrix protein 1)
- EFNB2 (ephrin B2)
- F3 (coagulation factor III, tissue factor)
- FAM3C (FAM3 metabolism regulating signaling molecule C)
- FASN (fatty acid synthase)
- FASTKD5 (FASTK mitochondrial RNA regulator 5)
- FEN1 (flap structure-specific endonuclease 1)
- GPX1 (glutathione peroxidase 1)
- GRPEL1 (GrpE like 1, mitochondrial)
- GSPT2 (G1 to S phase transition 2)
- H2AX (H2A.X variant histone)
- H2BC12 (H2B clustered histone 12)
- HMGCS1 (3-hydroxy-3-methylglutaryl-CoA synthase 1)
- IDI1 (isopentenyl-diphosphate delta isomerase 1)
- IGF2BP3 (insulin like growth factor 2 mRNA binding protein 3)
- INSIG1 (insulin induced gene 1)
- JPT1 (Jupiter microtubule associated homolog 1)
- KRT19 (keratin 19)
- LDLR (low density lipoprotein receptor)
- MAGEA12 (MAGE family member A12)
- MAGEA3 (MAGE family member A3)
- MAGEA6 (MAGE family member A6)
- MCM10 (minichromosome maintenance 10 replication initiation factor)
- MCM4 (minichromosome maintenance complex component 4)
- MGAT2 (alpha-1,6-mannosyl-glycoprotein 2-beta-N-acetylglucosaminyltransferase)
- MKI67 (marker of proliferation Ki-67)
- MPHOSPH9 (M-phase phosphoprotein 9)
- MSMO1 (methylsterol monooxygenase 1)
- MXRA7 (matrix remodeling associated 7)
- NCAPG (non-SMC condensin I complex subunit G)
- NSDHL (NAD(P) dependent 3-beta-hydroxysteroid dehydrogenase NSDHL)
- NT5DC2 (5'-nucleotidase domain containing 2)
- NUP62 (nucleoporin 62)
- PARP2 (poly(ADP-ribose) polymerase 2)
- PAXIP1 (PAX interacting protein 1)
- PCDH7 (protocadherin 7)
- PNP (purine nucleoside phosphorylase)
- PODXL (podocalyxin like)
- POLR2L (RNA polymerase II, I and III subunit L)
- POLR3K (RNA polymerase III subunit K)
- PRDX2 (peroxiredoxin 2)
- PUDP (pseudouridine 5'-phosphatase)
- RBM12 (RNA binding motif protein 12)
- RFC2 (replication factor C subunit 2)
- RIOX1 (ribosomal oxygenase 1)
- RRM2 (ribonucleotide reductase regulatory subunit M2)
- SHCBP1 (SHC binding and spindle associated 1)
- SLBP (stem-loop histone mRNA binding protein)
- SOAT1 (sterol O-acyltransferase 1)
- SPP1 (secreted phosphoprotein 1)
- SPRY2 (sprouty RTK signaling antagonist 2)
- SRSF2 (serine and arginine rich splicing factor 2)
- STC1 (stanniocalcin 1)
- TLCD3A (TLC domain containing 3A)
- TUBA4A (tubulin alpha 4a)
- UBE2C (ubiquitin conjugating enzyme E2 C)
- UBE2S (ubiquitin conjugating enzyme E2 S)
- UTP3 (UTP3 small subunit processome component)

Gene list: BRD-K25737009_-666_VCAP_6.0_h_40.0_um
